# BRD-K12343256_trametinib_BT20_3_h_3.33_um

Organism: Homo sapiens
Source: Harmonizome dataset LINCS L1000 CMAP Signatures of Differentially Expressed Genes for Small Molecules
Set type: small molecule perturbation
Association: gene-small molecule associations by differential expression of gene following small molecule perturbation
Measurement: gene expression by L1000 assay

Increased expression (3):
CREB1 EFNB2 GNA15

Decreased expression (34):
NEFH G0S2 MX1 DNAJC12 SOX9 FOSL1 STMN2 GAL LUM NNMT SNAP25 AGTR1 DCN AEBP1 MAFF DUSP4 C7 NR4A2 MGP CHGB EGR2 CD200 1060P11.3 GDF15 MYC
PHLDA2 DCLK1 CEACAM5 ALCAM PHLDA1 THBS2 DKK1 HBEGF IER3
